Organism: Homo sapiens
Source: Harmonizome dataset NIBR DRUG-seq U2OS MoA Box Gene Expression Profiles
Set type: drug perturbation
Association: gene-drug perturbation associations by differential expression of gene following drug perturbation
Measurement: gene expression by RNA-seq

Decreased expression (1):
DDIT4

Gene set: BC-76-HY47_1uM
Dose=1uM, Nvp-aew541, IGF1R inhibitor;MTH1 inhibitor targeting IGF1R, NUDT1 (Novartis, 11476171)
Link: https://pubchem.ncbi.nlm.nih.gov/compound/11476171
